AGER
Homo sapiens, CM4AI KOLF21J CRISPRi Gene Perturbation Atlas, Harmonizome

Up-regulated genes (261):
AACS, ABCB1, ABRA, ACKR3, ACOX2, ADH7, ADTRP, AIRE, ALG14, ALOX15B, ANKRD29, APOL3, ARHGAP40, ARIH2, ARL14EPL, ARMCX5-GPRASP2, B3GNT6, BRCC3, BRDT, BTD, BZW1, C11orf42, C11orf68, C19orf38, C5AR2,
C8orf90, CCN6, CCNL2, CD14, CEBPE, CFB, CIMAP1D, CLDN14, CLDN22, CLXN, CMTM2, COL19A1, COL20A1, COL6A5, COTL1, COX19, COX6B1, CPN2, CRABP1, CSRNP1, CTRC, CX3CR1, CXCL2, CYP2C19, CYP7A1,
DBX2, DERL1, DERPC, DIO3, DNAH17, DNAH8, DNAJC17, DNM2, DPH2, DRAP1, DYNLT1, EHF, ELAVL4, EML6, ENDOU, ENTPD8, EPHA10, EPHB3, ETNPPL, F13B, F2RL3, FADS6, FAM221B, FBXL6, FBXO2,
FGD2, FIMP1, FLG2, FOXO4, FOXP3, FRMD3, FZD4, GALR3, GARIN3, GATA5, GCSAML, GGN, GH2, GJB4, GNG8, GOLGA6B, GOLGA6L4, GPAT2, GPX4, H4C14, HEBP2, HELQ, HMGCLL1, HMGN3, HMX1,
HS3ST6, HSPE1, IL31RA, ILDR2, INPP1, ITGAX, KCNK7, KCTD16, KIAA1755, KIF19, KLHL34, KLHL6, KRR1, LCN1, LCT, LMNTD1, LRG1, LRRD1, LYPD5, MAP3K19, MAP3K7CL, MAPKAPK3, MBD3L3, MCCD1, MEI1,
MLC1, MLKL, MMD, MOB2, MPEG1, MPL, MRPS6, MS4A4E, MYOM3, NDP, NELL1, NES, NFYA, NHERF4, NID1, NMUR1, NOX3, NR1I3, NRN1, NRSN1, ONECUT3, OR1I1, OR4D2, OR56A4, OXA1L,
PADI1, PAX6, PCDHAC2, PDE6B, PDZRN4, PGM5, PLA2G5, PLAAT4, PLCD4, PLCH2, PLPP2, PNMA5, PPARGC1A, PPP1R13B, PRB4, PRDX1, PRELID1, PTP4A1, PTPRF, PTPRH, PTS, PVRIG, RASD1, RASL10A, RASSF2,
RAX2, RBM39, RBP4, RBX1, RFPL3, RGS4, RNASEL, RNF135, RNF148, RP1, RPL24, RPL27, RPS3, RPS7, S100A5, S100G, SAMHD1, SAXO5, SCRT2, SEC14L3, SERPINE1, SH2D6, SHBG, SIGLEC15, SLC12A2,
SLC13A1, SLC17A3, SLC22A16, SLC22A25, SLC26A4, SLC28A2, SLC30A6, SLC39A5, SLC6A2, SLC7A14, SLCO2B1, SMIM10L2B, SMIM20, SMTN, SNN, SP6, SPAAR, SPEGNB, SPMIP10, SREBF1, SRSF11, STAB1, SUPT4H1, SVBP, TAL2,
TAS2R3, TBC1D10C, TBC1D26, TEAD2, TERT, TF, TFRC, TGM2, TIMD4, TMEM14C, TMEM215, TMEM235, TMEM38B, TMPRSS4, TOMM40, TOMT, TOPORS, TPI1, TPPP3, TPT1, TRIM62, TRPM1, TSHZ1, UBXN8, USP14,
UTS2, UTS2B, VEGFB, WDR1, XKR3, YWHAZ, ZNF100, ZNF28, ZNF436, ZNF705D, ZNF98
